Lead (II) Acetate-200 mg/kg in Saline-Rat-Kidney-3d
Rattus norvegicus, Enrichr library DrugMatrix

Set type: genes differentially expressed in rat or human cells and tissues after a compound
Resource: https://ntp.niehs.nih.gov/drugmatrix/

Up-regulated or higher (289):
Aadat, Abcc2, Acaa2, Acadm, Acat1, Acsl4, Auh, Agxt2, Akap4, Akr1b15, Akr7a3, Akt2, Aldh6a1, Amfr, Ankrd13c, Arf4, Arl6ip5, Arl8a, As3mt, Atp1b1, Atp5f1a, Atp5f1c, Atp5mc1, Atp5mf, Atp6v0b,
Atp6v1a, Atp6v1f, Bach1, Bcl7c, Bdh2, Bkgd, Bmi1, Brk1, Btf3l4, Bzw1, C5h1orf210, Ca2, Calml4, Cct2, Cdk1, Cdk11bl1, Cfl1, Chchd3, Chdh, Chpt1, Churc1, Ciao2b, Clcn1, Clta, Cltc,
Cmbl, Cmpk1, Col4a5, Col6a3, Cox7b, Cryz, Cstb, Cxcl11, Cyp4a8, Dab2ip, Decr1, Defb1, Dennd4c, Dhdds, Dnaja2, Dnajc8, Dusp11, Dusp7, Eif2s2, Eif4a1, Eif4e, Enpep, Ephx1, Ephx2, Eps8,
Erap1, Etfb, Ewsr1, Fam120a, Farsb, Fbp1, Fbxo22, Fkbp5, Fth1, G0s2, G3bp2, G6pd, Gabarap, Gbe1, Gclc, Gclm, Gdi2, Glod5, Glrx3, Glul, Gpc4, Grpel1, Gspt1, Gstm1, Gsta3, Gstp1,
Hadhb, Hand1, Hao2, Havcr1, Hexa, HIAT1, Hibadh, Hmgb1, Hnrnpk, Hoga1, Hspa4, Hspa8, Hypk, Id2, Immt, Inmt, Ivns1abp, Kcna2, Kiaa1191, Kifap3, Klk1b3, Krcc1, Kti12, L3hypdh, Lactb2,
Lamb1, Lamtor2, Llph-ps1, LOC302085, LOC685548, LOC690109, Luc7l2, Lypla1, Lyplal1, Lyz2, Mag, Mdh2, Memo1, Mgat4b, Mgp, Mmp11, Mrpl53, Mrps25, Mrps28, Mrps33, Mrps7, Mtmr11, Mtmr2, Mtss1, Nap1l1,
Nat8f3, Ncbp1, Ndfip1, Ndrg1, Ndufb7, Ndufs2, Ndufs6, Ndufv2, Nfe2l2, Nifk, Nit2, Nlgn2, Nme2, Nop10, Nptxr, Nqo1, Nrep, Pacc1, Papss1, Park7, Pcbp1, Pck1, Pdcd6ip, Pdlim4, Pfdn2,
Pfdn5, Phb2, Pitpnm1, Pitrm1, Plpbp, Pnpla2, Pon2, Popdc2, Ppcs, Ppp1r36, Prdx1, Prelid1, Psenen, Psmb4, Ptcd3, Ptgr1, Pxmp4, Rab11fip3, Rad23b, Ran, Rbbp7, Rbis, Rbm3, Rbp1, Rdh16,
Rfk, RGD1563521, Rhoc, Rida, Rmdn1, Rnasek, Rnf181, Rpl13a, Rpl29, Rpl35a, Rpl39, Rpl6, Rps17, Rps20, Rps5, Rps7-ps20, Rps8, Rpsa, Rreb1, Sap18, Sar1b, Sctr, Sdcbp, Sdhd, Selenoh,
Sephs2, Sert1, Slc30a9, Slc7a12, Smad5, Smim26, Smndc1, Snx2, Snx5, Sod2, Sorbs1, Sptbn1, Src, Srxn1, Ssr2, Stard10, Stard7, Stmn1, Stt3b, Sult1c2a, Swi5, Tacr1, Tagln2, Tarbp2, Tceal8,
Tgoln2, Timm10, Tm9sf2, Tmed7, Tmem150a, Tmem183a, Tmem205, Tmem252, Tmem39b, Tns1, Tomm20, Tprkb, Trappc13, Trpm7, Tuba1b, Tubb4b, Txn1, Uba2, Uba3, Ubac2, Ubl3, Ugp2, UGT1A6, Ugt2b7, Umod,
Uqcrc2, Uqcrh, Vamp2, Vegfa, Washc3, Wdfy1, Wls, Xylb, Ywhae, Zc3h15-ps3, Zfand6, Zfp638, Zfp746

Down-regulated or lower (311):
Abhd14b, Abhd17c, Abhd8, Acadl, Acadvl, Acsm2, Acss2, Acy1, Acyp1, Adi1, Adora3, Aif1, Akr1a1, Akr1b1, Alad, Alas2, Anp32a, Anpep, Anxa5, Ap2m1, Apcs, Apoe, Arhgdib, Arl8b, Asic3,
Atf3, Atp1b3, Atp5f1d, Atp5mc2, Atp5mc3, Atp5pb, Atp5po, Atp6ap2, Atp6v1c1, Bckdhb, Bex3, Bmal1, Bola1, Bri3, Bsg, Btg2, C13h1orf116, C18h18orf32, Calb1, Calm2, Calm3, Camk2n1, Canx, Ccdc47, Cd63,
Cd74, Cdc42, Cdh1, Cdo1, Cib1, Cisd1, Cisd3, Clcnka, Clpx, Cltrn, Clybl, Cmc1, Cndp1, Col4a1, Copb2, Cops9, Copz1, Cox14, Cox19, Cox5a, Cpq, Cryab, Ctdsp1, Ctsh, Ctsl,
Cuta, Cwc27, Cx3cl1, Cxcl12, Cxxc5, Cyb5a, Cycs, Cyp2e1, Ddc, Depp1, Dio1, Dpp4, Eci3, Eef1b2, Eef2, Egf, Eif2s1, Eif3g, Eif4g2, Emc10, Entpd4, Epcam, Esam, Espn, Fads1,
Fahd1, Fahd2a, Fbxw5, Flna, Fmo1, Fn3k, Fos, Fst, Fxyd2, Gadd45a, Gal, Gatm, Ggh, Ghdc, Gipc1, Gk, Glb1, Glyatl2, Gng13, Gpha2, Gpr21, Gpx3, H1f0, Haao, Hbs1l,
Hdhd2, HIST1H4B, Hk1, Hmga2, Hmgn1, Hnmt, Hprt1, Hrg, Hsbp1, Hsd11b2, Iah1, Igfbp5, Inhbe, Ip6k1, Isca1, Isyna1, Itm2c, Jtb, Jun, Katnbl1, Kgd4, Khk, Klc1, L1cam, Lamp1,
Lamtor1, Ldha, Ldhb, LOC103690178, LOC120102456, Lrp2, Lrpap1, Lypla2, Macrod1, Mal2, Man1c1, Manba, Manbal, Mesd, Mgst1, Micos10, Mmp2, Mpc1, Mrfap1, Mrpl16, Mrpl28, Mrps23, Mrps5, Msmo1, Myh9,
Ndufa5, Ndufaf8, Ndufb10, Nedd8, Nherf1, Nit1, Nr0b2, Nudt16l1, Nupr1, Odc1, Osgin1, Ostf1, Oxa1l, Pabir1, Pacsin2, Pah, Palm2akap2, Paxx, Pccb, Pecr, Per1, Perp, Pgam1, Pgap6, Pgk1,
Phpt1, Pkig, Pklr, Plau, Plod2, Pmvk, Pnrc1, Pole4, Polr2c, Ppp1r1a, Ppp1r1b, Prdx2, Prodh2, Prp2, Prph, Psma4, Psmb3, Psmd13, Psmg1, Psph, PTHR1, Pttg1ip, Puf60, Pyroxd2, Rab11a,
Rab17, Rab29, Rack1, Rai14, Rap1gap, Rbm8a, Ren, RGD1561181, RGD1564906, Rhcg, Rnf5, Rnpep, Rpl10, Rpl10a, Rpl12, Rpl21, Rps11, Rps15, Rps19, Rps6, Rraga, RT1-Da, Rtl8a, S100a1, S100a16,
S100a4, Sdc2, Sdhb, Selenof, Selenop, Septin4, Sertad1, Sf3b2, Sft2d2, Slc16a1, Slc19a1, Slc22a18, Slc22a2, Slc25a3, Slc25a30, Slc31a2, Slc38a2, Slc3a1, Slc4a11, Slpi, Smagp, Smpd1, Snw1, Snx3, Sod1,
Sostdc1, Sparc, St3gal6, Stat3, Suclg1, Dst, Tacstd2, Tcp1, Tff3, Thnsl2, Tmed10, Tmem176a, Tmem38a, Tmem50a, Tnfsf12, Tollip, Tpcn1, Tspan12, Tst, Txnip, Upb1, Urod, Use1, Uso1, Vdac2,
Vdac3, Vkorc1, Vps25, Wbp2, Wdr1, Xpo7, Ywhah, Zfp36, Zfp36l1, Zfp469, Zfp541
